# prednisolone-7424

Organism: Homo sapiens
Source: Harmonizome dataset CMAP Signatures of Differentially Expressed Genes for Small Molecules
Set type: small molecule perturbation
Association: gene-small molecule associations by differential expression of gene following small molecule perturbation
Measurement: gene expression by microarray

Increased expression (99):
SSPN, LRRC61, SNTA1, EPS8L1, IFIH1, TGFB3, TNFRSF25, AQP3, SYDE1, AGAP2, COQ7, CACNA1H, MAGI1, CACNG1, ZBTB1, C19orf73, RAD51B, FADS3, DOK4, GLE1, SIRT3, PITPNM1, MAP3K2, NUFIP1, MAST3,
UBOX5, FLOT1, STK17B, PRLR, MAP3K12, FEZ1, NPFFR1, PHKA2, AKR1C2, TBC1D22A, IFT54, GRK2, MAN1A2, ZSCAN31, LMO4, RGS2, ZNF444, COMT, CDC42EP2, KIAA0930, LSM14B, MBTPS2, NDE1, ERAP1, FBXO38,
MAP7D3, KHSRP, DNAJB4, PIP4K2B, NAAA, FUT6, KPNA5, PPT2, FUT4, DFFB, DUSP13B, PDE4C, CREBZF, KDM5A, SMIM14, TBX5, LRRC14, SPDEF, N4BP3, THBD, NF2, RANBP3, CORT, DDX17, APBB2,
EGR3, AK1, PACS1, WWP2, TUBA4B, FAAH, JUN, DESI2, CYLD, RNF19A, TMEFF1, SNCA, JMJD4, CDKAL1, SEMA3F, MBD1, MAPRE2, CAVIN1, MAFB, GLYR1, RGS12, TAF13, COA1, CPD

Decreased expression (98):
- ADCY6 (adenylate cyclase 6)
- AKR1C3 (aldo-keto reductase family 1 member C3)
- ALKBH4 (alkB homolog 4, lysine demethylase)
- ANKZF1 (ankyrin repeat and zinc finger peptidyl tRNA hydrolase 1)
- ANXA2P3 (annexin A2 pseudogene 3)
- ARFGAP1 (ARF GTPase activating protein 1)
- ARHGAP11A (Rho GTPase activating protein 11A)
- ASH1L (ASH1 like histone lysine methyltransferase)
- ATG4A (autophagy related 4A cysteine peptidase)
- BAP1 (BRCA1 associated deubiquitinase 1)
- BATF (basic leucine zipper ATF-like transcription factor)
- BAX (BCL2 associated X, apoptosis regulator)
- BCL7B (BAF chromatin remodeling complex subunit BCL7B)
- BRPF1 (bromodomain and PHD finger containing 1)
- C9orf40 (chromosome 9 open reading frame 40)
- CAPN5 (calpain 5)
- CCDC9 (coiled-coil domain containing 9)
- CCZ1B (CCZ1B vacuolar protein trafficking and biogenesis associated)
- CHAC1 (ChaC glutathione specific gamma-glutamylcyclotransferase 1)
- CIC (capicua transcriptional repressor)
- CRADD (CARD and death domain containing adaptor protein)
- CTSC (cathepsin C)
- DEAF1 (DEAF1 transcription factor)
- DRC8 (dynein regulatory complex subunit 8)
- DSCAM (DS cell adhesion molecule)
- DTX4 (deltex E3 ubiquitin ligase 4)
- ERN2 (endoplasmic reticulum to nucleus signaling 2)
- ERO1A (endoplasmic reticulum oxidoreductase 1 alpha)
- EYA2 (EYA transcriptional coactivator and phosphatase 2)
- FAM131A (family with sequence similarity 131 member A)
- FAM193B (family with sequence similarity 193 member B)
- FBRS (fibrosin)
- FBXW7 (F-box and WD repeat domain containing 7)
- FZD4 (frizzled class receptor 4)
- GAB2 (GRB2 associated binding protein 2)
- GAREM1 (GRB2 associated regulator of MAPK1 subtype 1)
- GLI3 (GLI family zinc finger 3)
- GNB1L (G protein subunit beta 1 like)
- GRB7 (growth factor receptor bound protein 7)
- H2AC17 (H2A clustered histone 17)
- HIRA (histone cell cycle regulator)
- IRF7 (interferon regulatory factor 7)
- KRT86 (keratin 86)
- LAMA3 (laminin subunit alpha 3)
- LHPP (phospholysine phosphohistidine inorganic pyrophosphate phosphatase)
- LINC00115 (long independently transcribed non-coding RNA 115)
- LMCD1 (LIM and cysteine rich domains 1)
- LRCH1 (leucine rich repeats and calponin homology domain containing 1)
- LRFN3 (leucine rich repeat and fibronectin type III domain containing 3)
- LRRC37A2 (leucine rich repeat containing 37 member A2)
- MECR (mitochondrial trans-2-enoyl-CoA reductase)
- METTL25B (methyltransferase like 25B)
- MFSD11 (major facilitator superfamily domain containing 11)
- MMD (monocyte to macrophage differentiation associated)
- MTCL1 (microtubule crosslinking factor 1)
- MUM1
- NAT9 (N-acetyltransferase 9)
- NEAT1 (nuclear paraspeckle assembly transcript 1)
- NINL (ninein like)
- NUDT13 (nudix hydrolase 13)
- PAN2 (poly(A) specific ribonuclease subunit PAN2)
- PARD6A (par-6 family cell polarity regulator alpha)
- PCDHB3 (protocadherin beta 3)
- PEX26 (peroxisomal biogenesis factor 26)
- PKN1 (protein kinase N1)
- PLCXD1 (phosphatidylinositol specific phospholipase C X domain containing 1)
- PRKX (protein kinase cAMP-dependent X-linked catalytic subunit)
- PRRG1 (proline rich and Gla domain 1)
- PRRG2 (proline rich and Gla domain 2)
- PRRG4 (proline rich and Gla domain 4)
- PTPN6 (protein tyrosine phosphatase non-receptor type 6)
- RAB20 (RAB20, member RAS oncogene family)
- RBM23 (RNA binding motif protein 23)
- SHPK (sedoheptulokinase)
- SIK1 (salt inducible kinase 1)
- SLC67A1 (solute carrier family 67 member 1)
- SNHG3 (small nucleolar RNA host gene 3)
- SP140L (SP140 like nuclear body protein)
- SPAG7 (sperm associated antigen 7)
- STBD1 (starch binding domain 1)
- TCTN2 (tectonic family member 2)
- TESK2 (testis associated actin remodelling kinase 2)
- TIMM50 (translocase of inner mitochondrial membrane 50)
- TMEM39B (transmembrane protein 39B)
- TMEM53 (transmembrane protein 53)
- TNRC6B (trinucleotide repeat containing adaptor 6B)
- TPST1 (tyrosylprotein sulfotransferase 1)
- TRAPPC13 (trafficking protein particle complex subunit 13)
- TRAPPC14 (trafficking protein particle complex subunit 14)
- TSC22D4 (TSC22 domain family member 4)
- TTC17 (tetratricopeptide repeat domain 17)
- TUBA4A (tubulin alpha 4a)
- VPS39 (VPS39 subunit of HOPS complex)
- YEATS2 (YEATS domain containing 2)
- ZC3H12A (zinc finger CCCH-type containing 12A)
- ZKSCAN3 (zinc finger with KRAB and SCAN domains 3)
- ZMAT5 (zinc finger matrin-type 5)
- ZNF365 (zinc finger protein 365)
